# CPC016 A375 6H-cyclopiazonic acid-10.0

Organism: Homo sapiens
Source: Enrichr library LINCS L1000 Chem Pert
Set type: genes differentially expressed after treatment with a drug or compound
Resource: https://clue.io/

Up-regulated or higher (50):
- HESX1 (HESX homeobox 1)
- SLC22A1 (solute carrier family 22 member 1)
- ATP11B (ATPase phospholipid transporting 11B (putative))
- DCAF10 (DDB1 and CUL4 associated factor 10)
- COQ8A (coenzyme Q8A)
- HLA-B (major histocompatibility complex, class I, B)
- SMNDC1 (survival motor neuron domain containing 1)
- ASRGL1 (asparaginase and isoaspartyl peptidase 1)
- CROCC (ciliary rootlet coiled-coil, rootletin)
- LIMCH1 (LIM and calponin homology domains 1)
- FRS3 (fibroblast growth factor receptor substrate 3)
- PRKAG2 (protein kinase AMP-activated non-catalytic subunit gamma 2)
- CHST5 (carbohydrate sulfotransferase 5)
- CDKN2D (cyclin dependent kinase inhibitor 2D)
- CASP8 (caspase 8)
- MTERF3 (mitochondrial transcription termination factor 3)
- ADH5 (alcohol dehydrogenase 5 (class III), chi polypeptide)
- ASB4 (ankyrin repeat and SOCS box containing 4)
- CCL25 (C-C motif chemokine ligand 25)
- ANP32A (acidic nuclear phosphoprotein 32 family member A)
- EZH1 (enhancer of zeste 1 polycomb repressive complex 2 subunit)
- UBQLN2 (ubiquilin 2)
- DSG2 (desmoglein 2)
- EPN2 (epsin 2)
- ENSA (endosulfine alpha)
- JUN (Jun proto-oncogene, AP-1 transcription factor subunit)
- CDHR1 (cadherin related family member 1)
- GID8 (GID complex subunit 8 homolog)
- FBXL12 (F-box and leucine rich repeat protein 12)
- HCG4B (HLA complex group 4B)
- SNCA (synuclein alpha)
- ACP1 (acid phosphatase 1)
- GADD45A (growth arrest and DNA damage inducible alpha)
- TCERG1 (transcription elongation regulator 1)
- ARHGAP28 (Rho GTPase activating protein 28)
- C5 (complement C5)
- PLS1 (plastin 1)
- CCDC144A (coiled-coil domain containing 144A)
- TPM1 (tropomyosin 1)
- ACTN2 (actinin alpha 2)
- AMPH (amphiphysin)
- AKT1 (AKT serine/threonine kinase 1)
- FSCN1 (fascin actin-bundling protein 1)
- CRTAP (cartilage associated protein)
- CEP76 (centrosomal protein 76)
- RPA2 (replication protein A2)
- HSD17B11 (hydroxysteroid 17-beta dehydrogenase 11)
- MNAT1 (MNAT1 component of CDK activating kinase)
- RBM15B (RNA binding motif protein 15B)
- DNAH9 (dynein axonemal heavy chain 9)

Down-regulated or lower (17):
- HSPH1 (heat shock protein family H (Hsp110) member 1)
- ZWILCH (zwilch kinetochore protein)
- SRCAP (Snf2 related CREBBP activator protein)
- ZSCAN5A (zinc finger and SCAN domain containing 5A)
- ZWINT (ZW10 interacting kinetochore protein)
- ZXDB (zinc finger X-linked duplicated B)
- TAF1D (TATA-box binding protein associated factor, RNA polymerase I subunit D)
- MELK (maternal embryonic leucine zipper kinase)
- ZSWIM1 (zinc finger SWIM-type containing 1)
- ZXDC (ZXD family zinc finger C)
- CENPC (centromere protein C)
- KCNJ12 (potassium inwardly rectifying channel subfamily J member 12)
- TALDO1 (transaldolase 1)
- TUBB6 (tubulin beta 6 class V)
- TANC2 (tetratricopeptide repeat, ankyrin repeat and coiled-coil containing 2)
- ZNF586 (zinc finger protein 586)
- EML3 (EMAP like 3)
